Set: CPC006 HA1E 6H-su11652-10.0
Species: Homo sapiens
Database: Enrichr library LINCS L1000 Chem Pert
Set type: genes differentially expressed after treatment with a drug or compound
Resource: https://clue.io/

Up-regulated or higher (212):
ACAA2, ADAMTS7, AFF1, AGO2, AKR1C3, ALG12, ANK1, APMAP, ARHGAP19, ARHGAP22, ARL8B, ARMC1, ATP5F1D, ATP5MJ, ATP6V0A1, BCL6, BDH2, BRD3OS, BTF3P11, CACNA1I, CALU, CAST, CBLL1, CCND2, CDC14A,
CEND1, CEP76, CHGA, CLCNKB, CLIP1, COCH, COPZ1, CPD, CSF2RA, CYP2A7P1, DDB1, DDX28, DICER1, DNASE1L2, DOCK9, DTNA, DUSP6, ETF1, FEN1, GABBR2, GABRA6, GCLC, GP2, GTF2H2B, HACL2,
HAVCR1, HLA-DRA, HMGA2, HSPG2, HUNK, HUS1, HUWE1, IBTK, IER3IP1, IFT20, IFT81, IL12A, IL16, INPP5B, INTS9, IPO7, ITCH, ITGA2B, ITGB4, ITGB5, ITPKC, KAT8, KCNA3, KCNC3, KCND3,
KCNJ3, KCNJ5, KCNQ2, KDM4A, KDM5B, KDM6A, KHDRBS1, KHDRBS2, KLHL22, KLHL26, KPNB1, KRT4, LAMA2, LAMP2, LDLRAP1, LGR4, LHCGR, LHX3, LHX5, LILRA2, LMX1B, LOC100287387, LOC145678, LOXL2, LUM,
MAB21L1, MAP4K1, MAPRE3, MARS1, MAX, MPP3, MRM1, MTMR4, NEU2, NHLRC2, NOS2, NOX4, NPR2, NPTN, NPTX1, NQO2, NR2E3, NR4A2, NR4A3, NRP1, NRTN, NRXN2, NTRK2, NUP42, OGT,
OPRPN, PATJ, PAX4, PCNX1, PCSK2, PEA15, PGGT1B, PID1, PIH1D1, PLCE1, PLPBP, PLSCR2, PLXDC1, PLXNA1, PLXNB2, PNP, PPP1R10, PRAMEF11, PRNP, PROM1, PRPF18, PRR14, PRR16, PRX, PSMB1,
PSORS1C2, PTMA, PVALB, PVR, RAB3GAP1, RENBP, RFC5, RFPL2, RFX1, RIMS2, RNASEH2A, RNF19B, RPAIN, RTN3, SERPINB13, SERPINB3, SLC29A1, SRC, ST8SIA3, SULT1E1, SYT12, SYTL2, TANK, TAPBPL, TAX1BP1,
TBC1D1, TCF12, TCF21, TCP10L, TCTN1, THAP1, TIMP3, TLL2, TM9SF1, TMEM38B, TMPRSS3, TOX4, TPI1, UBR7, UTP14A, WASHC3, WFDC8, WSB1, YRDC, ZBTB24, ZNF10, ZNF787, ZNF79, ZNF839, ZNF93,
ZNHIT1, ZNHIT2, ZNHIT3, ZNHIT6, ZNRF4, ZP2, ZPBP, ZRSR2, ZSCAN16, ZSCAN18, ZYX, ZZEF1

Down-regulated or lower (143):
- ATP6V0A1 (ATPase H+ transporting V0 subunit a1)
- CAPRIN2 (caprin family member 2)
- PRKACA (protein kinase cAMP-activated catalytic subunit alpha)
- ADCY2 (adenylate cyclase 2)
- TWF2 (twinfilin actin binding protein 2)
- TBP (TATA-box binding protein)
- CDK2 (cyclin dependent kinase 2)
- HESX1 (HESX homeobox 1)
- VPS72 (vacuolar protein sorting 72 homolog)
- CHD4 (chromodomain helicase DNA binding protein 4)
- PRCP (prolylcarboxypeptidase)
- HSD17B12 (hydroxysteroid 17-beta dehydrogenase 12)
- AMIGO2 (adhesion molecule with Ig like domain 2)
- EGFR (epidermal growth factor receptor)
- ATXN7L1 (ataxin 7 like 1)
- GAB2 (GRB2 associated binding protein 2)
- SMNDC1 (survival motor neuron domain containing 1)
- ZMIZ1 (zinc finger MIZ-type containing 1)
- SQOR (sulfide quinone oxidoreductase)
- EGR1 (early growth response 1)
- CSPG4 (chondroitin sulfate proteoglycan 4)
- QTMAN (queuosine-tRNA mannosyltransferase)
- HAGH (hydroxyacylglutathione hydrolase)
- CADM4 (cell adhesion molecule 4)
- ETHE1 (ETHE1 persulfide dioxygenase)
- CYBB (cytochrome b-245 beta chain)
- LYRM1 (LYR motif containing 1)
- SLC37A4 (solute carrier family 37 member 4)
- MYLK (myosin light chain kinase)
- FGFR2 (fibroblast growth factor receptor 2)
- DDR1 (discoidin domain receptor tyrosine kinase 1)
- GHITM (growth hormone inducible transmembrane protein)
- CTSH (cathepsin H)
- NT5DC2 (5'-nucleotidase domain containing 2)
- BLNK (B cell linker)
- RECK (reversion inducing cysteine rich protein with kazal motifs)
- OXSM (3-oxoacyl-ACP synthase, mitochondrial)
- C11orf71 (chromosome 11 open reading frame 71)
- FAM114A2 (family with sequence similarity 114 member A2)
- PTK2B (protein tyrosine kinase 2 beta)
- BID (BH3 interacting domain death agonist)
- KHDC4 (KH domain containing 4, pre-mRNA splicing factor)
- HEG1 (heart development protein with EGF like domains 1)
- APPBP2 (amyloid beta precursor protein binding protein 2)
- CRNN (cornulin)
- AKT3 (AKT serine/threonine kinase 3)
- CPS1 (carbamoyl-phosphate synthase 1)
- BLMH (bleomycin hydrolase)
- EVA1B (eva-1 homolog B)
- CHN2 (chimerin 2)
- ASAP3 (ArfGAP with SH3 domain, ankyrin repeat and PH domain 3)
- BBS9 (Bardet-Biedl syndrome 9)
- BCR (BCR activator of RhoGEF and GTPase)
- RFX5 (regulatory factor X5)
- GGTLC2 (gamma-glutamyltransferase light chain 2)
- ATP7A (ATPase copper transporting alpha)
- ATP2C1 (ATPase secretory pathway Ca2+ transporting 1)
- RITA1 (RBPJ interacting and tubulin associated 1)
- DENR (density regulated re-initiation and release factor)
- GOLGA7 (golgin A7)
- CALCB (calcitonin related polypeptide beta)
- BUB1 (BUB1 mitotic checkpoint serine/threonine kinase)
- KIF14 (kinesin family member 14)
- EHMT1 (euchromatic histone lysine methyltransferase 1)
- CAPRIN1 (cell cycle associated protein 1)
- ADGRB3 (adhesion G protein-coupled receptor B3)
- PRB1 (proline rich protein BstNI subfamily 1)
- FN1 (fibronectin 1)
- CSNK2A1 (casein kinase 2 alpha 1)
- AP5S1 (adaptor related protein complex 5 subunit sigma 1)
- CORT (cortistatin)
- CSN3 (casein kappa)
- DNAH3 (dynein axonemal heavy chain 3)
- IL1B (interleukin 1 beta)
- SYPL1 (synaptophysin like 1)
- CDV3 (CDV3 homolog)
- BNIP3L (BCL2 interacting protein 3 like)
- EEF1D (eukaryotic translation elongation factor 1 delta)
- CREBBP (CREB binding lysine acetyltransferase)
- CYP2A7 (cytochrome P450 family 2 subfamily A member 7)
- CSPG5 (chondroitin sulfate proteoglycan 5)
- ATP6V1D (ATPase H+ transporting V1 subunit D)
- DEPDC5 (DEP domain containing 5, GATOR1 subcomplex subunit)
- EMP1 (epithelial membrane protein 1)
- VPS28 (VPS28 subunit of ESCRT-I)
- BLOC1S1 (biogenesis of lysosomal organelles complex 1 subunit 1)
- ARTN (artemin)
- STAT5B (signal transducer and activator of transcription 5B)
- SIRAL2 (SIR2 antiphage like 2)
- ELK1 (ETS transcription factor ELK1)
- CLDN18 (claudin 18)
- RPP38 (ribonuclease P/MRP subunit p38)
- STK25 (serine/threonine kinase 25)
- OXCT1 (3-oxoacid CoA-transferase 1)
- FXR1 (FMR1 autosomal homolog 1)
- EZH1 (enhancer of zeste 1 polycomb repressive complex 2 subunit)
- HDLBP (high density lipoprotein binding protein)
- NGRN (neugrin, neurite outgrowth associated)
- HEBP1 (heme binding protein 1)
- CAPNS1 (calpain small subunit 1)
- CROCC (ciliary rootlet coiled-coil, rootletin)
- PSMD9 (proteasome 26S subunit, non-ATPase 9)
- CCT8 (chaperonin containing TCP1 subunit 8)
- CSH1 (chorionic somatomammotropin hormone 1)
- EXOC7 (exocyst complex component 7)
- HADHB (hydroxyacyl-CoA dehydrogenase trifunctional multienzyme complex subunit beta)
- CEP83 (centrosomal protein 83)
- CPS1-IT1 (CPS1 intronic transcript 1)
- SSBP2 (single stranded DNA binding protein 2)
- CRHR1 (corticotropin releasing hormone receptor 1)
- GATA3 (GATA binding protein 3)
- CASP2 (caspase 2)
- ARRB2 (arrestin beta 2)
- DDX3X (DEAD-box helicase 3 X-linked)
- CORO2B (coronin 2B)
- BCL7B (BAF chromatin remodeling complex subunit BCL7B)
- CPSF1 (cleavage and polyadenylation specific factor 1)
- RPN1 (ribophorin I)
- BRD4 (bromodomain containing 4)
- CGRRF1 (cell growth regulator with ring finger domain 1)
- AP3S2 (adaptor related protein complex 3 subunit sigma 2)
- CHI3L1 (chitinase 3 like 1)
- PPIG (peptidylprolyl isomerase G)
- BABAM2 (BRISC and BRCA1 A complex member 2)
- MUC1 (mucin 1, cell surface associated)
- SPDEF (SAM pointed domain containing ETS transcription factor)
- EGR4 (early growth response 4)
- ADO (2-aminoethanethiol dioxygenase)
- GYPA (glycophorin A (MNS blood group))
- APOC4 (apolipoprotein C4)
- ACAT1 (acetyl-CoA acetyltransferase 1)
- ADAP2 (ArfGAP with dual PH domains 2)
- SATB1 (SATB homeobox 1)
- AGBL2 (AGBL carboxypeptidase 2)
- FAM111A (FAM111 trypsin like peptidase A)
- ARHGAP25 (Rho GTPase activating protein 25)
- BTF3 (basic transcription factor 3)
- CHTOP (chromatin target of PRMT1)
- HCG4 (HLA complex group 4)
- SLC25A14 (solute carrier family 25 member 14)
- AICDA (activation induced cytidine deaminase)
- SDHB (succinate dehydrogenase complex iron sulfur subunit B)
- YJU2 (YJU2 splicing factor homolog)
